# CPC017 MCF7 6H-thm-i-94-10.0

Organism: Homo sapiens
Source: Enrichr library LINCS L1000 Chem Pert
Set type: genes differentially expressed after treatment with a drug or compound
Resource: https://clue.io/

Up-regulated or higher (190):
ABR, ACOX3, ADAM23, ADCYAP1, AGPAT1, AKAP17A, AKR1C2, AKR1C3, ALAD, ALG12, AMDHD2, ANGEL2, ANGPTL2, ANK2, ANKMY2, ANKRA2, AP2B1, APAF1, APBB2, APIP, APOE, APOOL, ARHGAP11A, ARHGAP28, ARHGEF18,
ARPP19, ART3, ATF7IP, ATP6V0A1, ATP6V0A2, ATXN2L, AURKA, AVP, BAP1, BAX, BCL6, BICRAL, BIRC2, BNIP3, C10orf95, C1QB, CA12, CA5BP1, CACNA1D, CACNA1F, CCDC144A, CCKBR, CCL19, CCL8, CCNA1,
CCNA2, CCND2, CCT6A, CD163, CD1B, CD27, CD300A, CD3E, CD4, CD8B, CDK13, CDKL3, CDKN2A, CDKN2D, CEP68, CEP85, CFH, CGREF1, CH25H, CHD5, CHMP4A, CIB2, CLU, COL18A1, COL1A1,
COPS7B, COPS8, CPNE6, CREBL2, CREG1, CRH, CRISP1, CSNK1G2, CTNNA1, CXCL11, CXCR5, DAPK1, DBH, DCLK1, DDX52, DENR, DHRS12, DKFZP434A062, DKK3, DLEC1, DLGAP1, DMTN, DNAH3, DNMT3L, DPM2,
DR1, DSG2, DST, DUSP1, DUSP22, EN2, ENSA, ETV2, FGF8, FKBP3, FOSL2, FSHB, GADD45A, GALR2, GHR, GMFB, GNAI3, GRK6, GRN, GSC2, GTF2H3, GTSE1, GUCY1B2, H2AX, HBS1L,
HEG1, HEXIM1, HIGD1B, ID4, IKBKB, IL22RA1, ISOC1, ITGA4, ITGB4, JAG2, JMJD7, KAT2B, KAT8, KIF18A, LAMP2, LIN7A, MAP2K2, MAPKAPK5, MAPKBP1, MCOLN1, MEIS3P1, MELK, MIA2, MTCL1, NABP1,
NAXD, NBR1, NCR3, NEU2, NEUROG3, NOTCH1, NRG1, NSG2, NUDCD3, PAGR1, PATJ, PID1, PKP3, PLS1, PPIG, PPP1R14B, PPP6R1, PROM1, PROS1, PRPF18, PTK2B, PTPRC, RAB3GAP2, RADX, RELB,
RIPOR1, SLC17A7, SMYD3, TAF7L, TAF9B, TCF20, TCP11L1, TEDC2, TFDP2, VWA7, WWC2, ZNF329, ZNF586, ZXDB, ZXDC

Down-regulated or lower (135):
TRAPPC6A, AOX1, BAHCC1, ARHGEF17, ENPP1, CD4, SHB, TMEM63A, ASMT, ALX3, FBLN2, DMAC2L, GUF1, ATP9A, USP14, PRDX6, SNTB2, CHD3, ATP5MG, BMP4, SMNDC1, DCAF11, VAV3, ADD3, FKBP4,
EIF4A1, B3GALT1, NOC2L, CEP57, TIAM1, TRIO, TMCO1, DYRK1B, DBP, CGGBP1, AGK, DAXX, LINC00472, HLA-DMA, ZNF93, ADSL, GAL, ALDOC, MYO10, PRR15L, COL6A1, NUP93, EMILIN2, CTRL, ZSCAN12,
PCM1, CGA, DMP1, JMJD6, DIPK2B, B3GNT1, ERAP1, ASAH1, GNPDA1, ZPBP, CROCC, NUP214, ARHGEF12, ARHGAP25, HLA-DRA, AP1M2, POLR1HASP, ACO2, NOSIP, FHL2, ARID4B, DIMT1, KBTBD2, FAM171A1, METRN,
P2RY13, GAPDH, CISD1, LOC100170939, TUBB6, DOCK6, CCHCR1, NUSAP1, ELK4, AASDHPPT, BAHD1, IL16, CYFIP2, KCND3, CD3G, MYO1F, METTL4, ARHGAP32, C6orf62, NPAS2, RPAP1, HMG20B, ZNRF4, FERMT2, SLC25A46,
ARAP2, ADAMTS6, FAM32A, DSP, DNAH17, DNAJC4, LPGAT1, ZNHIT1, HFE, ZRSR2, ADCY2, AFF1, GPR161, ZNF839, ATP2A3, MOG, HOXA10, DNAJC6, CSPG5, FKBP1A, GNG11, ATP2C1, PLK1, FAM120A, IFNA2,
H3C8, MNAT1, LINC01565, CLCNKB, RAC2, FGFR2, ASGR1, CASP3, ADGRB1, FBXO11
